# Morphine H3K27Me3 Self-Regulatory Prc2 GSE151234 1

Organism: Mus musculus
Source: Enrichr library RNAseq Automatic GEO Signatures Mouse
Set type: genes differentially expressed between conditions of a GEO RNA-seq study

Up-regulated or higher (250):
Aacs, Abca7, Abhd17a, AC140325.4, AC152063.15, Acap3, Acly, Acot7, Adamtsl5, Agfg2, Alas1, Aldoc, Ampd2, Ankrd54, Ap2s1, Apoe, Aprt, Aqp3, Arap1, Por, Arhgap27, Arhgef1, Arrdc2, Avpi1, B4galnt4,
BC021767, Bcl7b, Bhlhe40, Bmp4, Borcs8, Capn10, Ccdc124, Cd247, Cdc42se1, Cers4, Ckb, Clcn2, Cmklr1, Cox6a1, Cox6b1, Cpne1, Cryab, Ctsd, Cuedc2, Cyp51, Dact2, Dctpp1, Ddr1, Dhcr24, Dhcr7,
Dmtn, Dnmt3l, Dohh, Dpp7, Dus1l, Eng, Epop, Erg28, Esyt1, Etv4, Exoc3l, F11r, Fads2, Fance, Fasn, Fbxl6, Fbxo2, Fdft1, Fdps, Foxp4, Fpgs, Gcat, Gli1, Gm10146, Gm10327,
Gm12712, Gm14494, Gm15580, Gm15583, Gm20605, Gm20691, Gm2606, Gm26965, Gm29603, Gm3264, Gm3470, Gm37009, Gm4294, Gm43096, Gm44126, Gm5075, Gm5537, Gm5575, Gm5805, Gm5913, Gm6136, Gm7335, Gm9788, Gm9791, Gpaa1,
Grina, Gstp1, H2-D1, H2-K1, H2bc11, Ppox, Hexa, Hmces, Hmga1b, Hmgcl, Hmgcr, Hmgcs1, Hspa1a, Htra1, Id1, Ier2, Ier5l, Igfbp2, Igsf8, Impdh1, Insig1, Insl3, Itpk1, Jund, Kcp,
Kif1a, Kifc5b, Klf2, Lamtor1, Ldlr, Lefty1, Lgals1, Lin37, Llgl2, Lrp8, Lss, Ltbp4, Ltbr, Map7d1, Mapk13, Mapkapk3, Mif4gd, Mknk2, Mrpl28, Msmo1, Mvd, Mvk, Myom2, N4bp3, Ncdn,
Ncln, Ndufb9, Nectin2, Nhp2, Nhsl3, Nle1, Myc, Arc, Npdc1, Nptx2, Nr0b1, Nr1h2, Nr4a1, Nsdhl, Palm, Pam16l, Pard6a, Pcbp4, Pcsk9, Pcyt2, Pdlim7, Pfkm, Ggt1, Phlda1, Phospho1, Pidd1,
Pimreg, Pin4-ps, Pip4p1, Pipox, Plaur, Pltp, Plxna3, Plxnb2, Pmm1, Pmvk, Polr2j, Porcn, Ppm1j, Prph, Ptch2, Ptp4a3, Rap1gap, Rarg, Rbm38, Rbpj-ps3, Rec8, Rex1bd, Rgl2, Rhbdf2, Ripply3,
Rnf145, Rnpep, RP23-179K7.3, Rpl18-ps1, Rpl36a-ps1, Rpl5-ps1, Rps6kl1, Scd1, Scd2, Septin1, Sertad1, Sfn, Sh3bp5l, Sigmar1, Slc25a1, Slc39a4, Slc75a1, Slc7a6os, Slc7a7, Acat2, Sptbn4, Sqle, Srebf1, Srebf2, Stap2,
Stard3, Syngr1, Taf10, Tecpr1, Tecr, Tm7sf2, Tmem132a, Tmem259, Tmem43, Trh, Trim11, Trim63, Trim7, Trip6, Trir, Ttc14, Tuba1a, Vps51, Whrn, Zbtb48, Zfp219, Zfp296, Zfp781b, Zfyve27

Down-regulated or lower (250):
2610021A01Rik, 4930522L14Rik, 9930111J21Rik2, Abi2, Ado, AI314180, Akap19, Akap9, Ankrd13c, Ankrd28, Ap1s3, Arhgap11a, Arl5a, Arrdc3, Atad2, Atad5, Atf7ip, Atp6-ps, Atpaf1, Atxn7l3b, Azin1, B3gnt5, Bard1, Brca2, Brwd1,
Cand1, Caprin1, Caps2, Cbl, Cbr4, Cbx3, Cbx5, Ccdc18, Ccdc88a, Cdc27, Cenpe, Cenpf, Chsy1, Cltc, Cpeb4, Creb1, Csde1, Csnk1a1, Csnk1g1, Cul3, Cul5, Cwf19l2, D1Pas1, Dars1, Dazl,
Dcp2, Dennd1b, Dennd4c, Depdc1a, Dgke, Dmd, Dyrk1a, Dzip3, Eif1ad3, Eif1ad6, Eif4a2, Eif4g2, Etf1, Rufy3, Gabpb2, Glmn, Gm12183, Gm12254, Gm13034, Gm13123, Gm13146, Gm13230, Gm13493, Gm13835, Gm14421,
Gm15387, Gm17131, Gm17132, Gm21092, GM21897, GM28048, Gm28438, Gm3055, Gm3298, Gm3512, Gm38317, Gm42715, Gm42785, Gm42927, Gm45038, Gm4631, Gm6483, Gm8159, Gm8258, Gm8935, Gm9762, Gmfb, Gnl3l, Golt1b, Gpcpd1,
Gxylt1, Hapstr1, Hbs1l, Hnrnpa1, Hnrnph3, Hnrnpu, Ino80d, Ints8, Itgav, Kif15, Kifap3, Klhl9, Knl1, Kpna3, Lifr, Lrp2, Lrrc58, Lrrc8d, Luzp4, Man2a1, Mastl, Pcm1, Mef2a, Meioc, Mfap1a,
Mier3, Mis18bp1, Mki67, Atr, Msh6, mt-Co3, mt-Nd1, mt-Nd5, mt-Nd6, Mtrnr2l7, Naa15, Naa30, Nfat5, Nlrp12, Nopchap1, Nucks1, Nxt2, Or51ab3, Pafah1b1, Pdpk1, Pds5a, Pds5b, Phip, Plcb4, Ppwd1,
Pramel12, Pramel3a, Pramel3b, Prkaa2, Prpf39, Prps1, Prtg, Psip1, Ptges3, Purb, Rc3h1, Rdx, Resf1, Rest, Rhobtb3, Ric3, Rictor, Rlim, Rnf17, RP23-74O12.8, S100a10, Sacm1l, Samd8, Samd9l, Scml2,
Selenot, Set, Setx, Sgo2a, Shcbp1, Sirt1, Six4, Ska2, Slc12a2, Slc16a1, Slc38a6, Slf1, Smarca5, Smc1b, Smc3, Smc4, Smchd1, Spcs3, Spin1, Srbd1, Srsf1, Ssr3, Supt16, Syncrip, Tab3,
Taf15, Tasor2, Tbl1xr1, Tex15, Tm9sf5, Tnrc6b, Trim59, Trim71, Trip12, Trpm7, Ubxn7, Uhmk1, Usp14, Usp26, Usp31, Usp37, Usp9x, Utp6, Vmn2r55, Wapl, Xpo1, Ythdc1, Ythdf3, Zbtb34, Zfas1,
Zfp125, Zfp26, Zfp266, Zfp488, Zfp518a, Zfp534, Zfp60, Zfp600, Zfp638, Zfp644, Zfp65, Zfp709, Zfp711, Zfp729b, Zfp758, Zfp808, Zfp81, Zfp946, Zfp951, Zfp966, Zfp97, Zfp978, Zfp980, Zkscan1, Zmym4

Study: GSE151234
